Organism: Homo sapiens
Source: Harmonizome dataset Tahoe Therapeutics Tahoe 100M Perturbation Atlas
Set type: drug perturbation
Association: gene-drug perturbation associations by differential expression of gene following drug perturbation
Measurement: gene expression by RNA-seq

Increased expression (100):
SEMA3A VIM HSP90AA1 AREG HSP90AB1 GAPDH SCD HMGA2 MMP12 HSP90B1 DCBLD2 ROBO2 ANKRD12 YAP1 ANXA1 DST NLGN1 ALDH1A1 VMP1 TMEM41B PDGFC PTMA TENM3 PDE4D PCDH7
ZSWIM6 MKI67 LRRTM4 ZBTB20 MGAT4C CALR CDK6 RAB7A BIRC3 LOC102724023 STARD4 TPM3 ENO1 EHBP1 SEMA3C TOP2A TUBA1B NEBL UBC ERBB4 HDAC9 PDIA6 USP34 NPM1 CENPF
IFIH1 DPYD ANKS1B CCN2 SRRM2 SMC4 ACTG1 JMJD1C AXIN2 NR5A2 CCSER1 PCDH9 EGR1 ADIPOR2 ARID1B ANKRD28 RPL4 ERC1 PDE4B GOLGB1 ITGBL1 CEP112 ITGB1 BPTF SNCA
RABGAP1L OSBPL8 EIF4G2 HSPD1 FNIP1 NFAT5 RRM2 RAB10 P4HA1 LMO7 HIVEP2 EDARADD BRD2 EPHA6 MPG TAS2R14 SYT1 TGM2 EIF4G3 BCLAF1 MED13L GCG NPC1 LDHB NECTIN3

Decreased expression (100):
- TMSB10 (thymosin beta 10)
- MDM2 (MDM2 proto-oncogene)
- RPL35A (ribosomal protein L35a)
- TPT1 (tumor protein, translationally-controlled 1)
- HSPA5 (heat shock protein family A (Hsp70) member 5)
- HNRNPH1 (heterogeneous nuclear ribonucleoprotein H1)
- SLC38A1 (solute carrier family 38 member 1)
- GARS1 (glycyl-tRNA synthetase 1)
- RPS12 (ribosomal protein S12)
- GFPT1 (glutamine--fructose-6-phosphate transaminase 1)
- RPL36 (ribosomal protein L36)
- HNRNPA2B1 (heterogeneous nuclear ribonucleoprotein A2/B1)
- RPS29 (ribosomal protein S29)
- RPS27A (ribosomal protein S27a)
- OGA (O-GlcNAcase)
- EIF1 (eukaryotic translation initiation factor 1)
- HMGA1 (high mobility group AT-hook 1)
- TAF1D (TATA-box binding protein associated factor, RNA polymerase I subunit D)
- MARCHF6 (membrane associated ring-CH-type finger 6)
- RPS19 (ribosomal protein S19)
- RPL26 (ribosomal protein L26)
- SMURF2 (SMAD specific E3 ubiquitin protein ligase 2)
- RPL37A (ribosomal protein L37a)
- KDM3A (lysine demethylase 3A)
- ERO1A (endoplasmic reticulum oxidoreductase 1 alpha)
- GADD45A (growth arrest and DNA damage inducible alpha)
- RPL38 (ribosomal protein L38)
- CSNK1A1 (casein kinase 1 alpha 1)
- WSB1 (WD repeat and SOCS box containing 1)
- RPL11 (ribosomal protein L11)
- PCNP (PEST proteolytic signal containing nuclear protein)
- UAP1 (UDP-N-acetylglucosamine pyrophosphorylase 1)
- RPLP2 (ribosomal protein lateral stalk subunit P2)
- RPL8 (ribosomal protein L8)
- RPL12 (ribosomal protein L12)
- RPS24 (ribosomal protein S24)
- TNPO1 (transportin 1)
- FOXN2 (forkhead box N2)
- NAMPT (nicotinamide phosphoribosyltransferase)
- GHITM (growth hormone inducible transmembrane protein)
- RPL37 (ribosomal protein L37)
- BIRC6 (baculoviral IAP repeat containing 6)
- RPS20 (ribosomal protein S20)
- DDX5 (DEAD-box helicase 5)
- RPS21 (ribosomal protein S21)
- FGD4 (FYVE, RhoGEF and PH domain containing 4)
- RPS6 (ribosomal protein S6)
- RPS23 (ribosomal protein S23)
- YEATS2 (YEATS domain containing 2)
- CDV3 (CDV3 homolog)
- RIOK3 (RIO kinase 3)
- NUP58 (nucleoporin 58)
- RPLP1 (ribosomal protein lateral stalk subunit P1)
- RPL9 (ribosomal protein L9)
- CTNNB1 (catenin beta 1)
- TCEA1 (transcription elongation factor A1)
- RAD51B (RAD51 paralog B)
- ANXA2 (annexin A2)
- RPL19 (ribosomal protein L19)
- CAMTA1 (calmodulin binding transcription activator 1)
- RPL36A (ribosomal protein L36a)
- PCBP2 (poly(rC) binding protein 2)
- ZNF217 (zinc finger protein 217)
- SLC25A36 (solute carrier family 25 member 36)
- MTCL1 (microtubule crosslinking factor 1)
- SEPHS2 (selenophosphate synthetase 2)
- S100A11 (S100 calcium binding protein A11)
- CTNNA1 (catenin alpha 1)
- HNRNPD (heterogeneous nuclear ribonucleoprotein D)
- TRPM7 (transient receptor potential cation channel subfamily M member 7)
- NABP1 (nucleic acid binding protein 1)
- KDM4B (lysine demethylase 4B)
- PDIA5 (protein disulfide isomerase family A member 5)
- RPL13A (ribosomal protein L13a)
- RPL23 (ribosomal protein L23)
- ABI1 (abl interactor 1)
- NUFIP2 (nuclear FMR1 interacting protein 2)
- H3-3B (H3.3 histone B)
- ARHGAP32 (Rho GTPase activating protein 32)
- AEBP2 (AE binding protein 2)
- CTNND1 (catenin delta 1)
- ERRFI1 (ERBB receptor feedback inhibitor 1)
- RBM25 (RNA binding motif protein 25)
- PABPC1 (poly(A) binding protein cytoplasmic 1)
- RNF130 (ring finger protein 130)
- ELP2 (elongator acetyltransferase complex subunit 2)
- TRIO (trio Rho guanine nucleotide exchange factor)
- ANKRD11 (ankyrin repeat domain 11)
- RPS16 (ribosomal protein S16)
- RPS5 (ribosomal protein S5)
- SPDYA (speedy/RINGO cell cycle regulator family member A)
- TNFRSF10D (TNF receptor superfamily member 10d)
- CFAP73 (cilia and flagella associated protein 73)
- HNRNPK (heterogeneous nuclear ribonucleoprotein K)
- PPDPF (pancreatic progenitor cell differentiation and proliferation factor)
- MAP4 (microtubule associated protein 4)
- MAP1LC3B (microtubule associated protein 1 light chain 3 beta)
- YBX3 (Y-box binding protein 3)
- VEZT (vezatin, adherens junctions transmembrane protein)
- IGF2BP2 (insulin like growth factor 2 mRNA binding protein 2)

Gene set: Belumosudil (mesylate)_A-427
Belumosudil (mesylate) perturbation in A-427 cell line (Tahoe Therapeutics)
